CPC004 VCAP 6H-vorinostat-10.0
Homo sapiens, Enrichr library LINCS L1000 Chem Pert

Set type: genes differentially expressed after treatment with a drug or compound
Resource: https://clue.io/

Up-regulated or higher (155):
CEP170, AVP, LDHC, LAP3, TCP10L3, ETAA1, ARL4C, DPT, PTPRF, ANGEL2, NOX5, ARHGAP11A, NRG1, DDX52, DICER1, POGLUT2, AP1S1, MAGEB2, BABAM2, DCHS2, AURKA, CCR9, PPIL2, AMDHD2, P4HTM,
CD3E, EPB41L1, MLLT11, ACAD8, GOLGA1, ALCAM, PTPRC, ANKRA2, ANK1, HSPH1, EPHA3, ACOX3, C10orf95, H2AX, ATXN2L, C6orf120, APOE, PLS1, BMP15, NPY, TMEM97, ALAS1, SLC37A4, ARID1A, DHX38,
MAP3K4, EIF2D, PTPN21, ADH5, ARF3, EI24, CALCRL, CCDC144A, ACRV1, CDC14B, NUP188, NPM1, CFH, BNC2, CCNA2, CRISP1, ADCK2, BHMT2, NOX4, SLC2A6, C1QB, AP1G2, CNTNAP2, ASIC2, PRKCQ,
RETREG2, DR1, CA12, APIP, C11orf71, GTSE1, DNASE1L3, TTC23, TMEM230, WASHC3, KCTD14, DPM2, PAX8, KIF15, SLC25A5, PRCP, ATP6V1D, NUBP2, MELK, GNAQ, CBFA2T2, FOXC2, EEF1D, ZNF862, TLL2,
ARHGAP22, PIN1P1, DHRS12, CALU, EXOG, RAB3GAP2, ARHGAP28, ARHGAP33, C9orf40, TJP1, AGPAT1, TEDC2, COCH, NOTCH1, PPIG, CAMK2B, TAF7L, BAP1, LGR5, DNAH6, DCLK1, TEX41, ANXA2, CRY2, RMC1,
RBM48, ZNF586, ATAD2, ABCA6, CORO1A, LAMA3, ZNF91, COL1A1, AKR1C3, ARHGAP35, DMTN, ABCA5, GADD45A, PLPBP, TM9SF3, CCNA1, DYRK2, CD44, CACTIN, SPAG7, DYNC1LI1, AAGAB, GOLGB1, DNAH3, NPTN,
EN1, GNAI3, CTBP1, CELSR3, KLHL26

Down-regulated or lower (124):
TUBB6, CHRD, PCLAF, CCNC, CROCC, DCAF11, SPTAN1, ELK4, CHD3, EIF4G1, KPNB1, NUP214, OXA1L, PAH, DNAJC4, GLRX3, CADM4, KNG1, NUP133, RFX5, FBXO11, OPLAH, AKT1, ARAP2, RECK,
GZMB, GBX1, ACSBG1, KLF9, DKK4, HRH3, ZNF10, AK2, NOSIP, HUNK, IFNA14, DFFA, ACVR1, HUS1, METRN, PPIA, ATP2A3, COMT, KCNJ14, KCNJ13, CLCN3, NUP93, NUP210, ASB9, GAPDH,
APEH, TEAD3, UBE3C, KRT19P2, BRD3OS, TRAPPC6A, APC2, CTNND1, REEP5, CHML, P2RY13, SHB, ACSL5, ADD3, AGPAT5, DR1, GPR161, EFCAB14, NAV2, CYP2A7P1, ATP6V0C, VPS72, ATP5MG, SMNDC1, CLCNKB,
BPHL, EIF3G, GSK3B, AURKA, RBM48, HNRNPH2, TRPV6, DMAC2L, PDE4DIP, CAMK2B, MOG, ARL3, BRD4, HILPDA, KARS1, CR2, ASGR1, DSP, PTPRK, TOX4, MYL9, MAPKAPK2, EIF5A, ADCY9, PPP1CA,
NUS1P3, ACO2, CASP3, OXCT1, ATRX, PPFIBP2, HNRNPH3, GNG11, MPP3, CSPG5, GFPT1, DBI, NPR2, EPHB1, ALX3, ACTR5, LYRM1, ADSL, FERMT2, CCNH, CDV3, TMPRSS3, ARID4B, BBIP1
